Organism: Homo sapiens
Source: Enrichr library LINCS L1000 Chem Pert
Set type: genes differentially expressed after treatment with a drug or compound
Resource: https://clue.io/

Up-regulated or higher (119):
NPBWR2, HUNK, ODR4, FAM182B, CLEC4A, MPP3, UCP3, CDC14A, P4HA2, ABR, ANKRA2, HUS1, DCAF11, ALG8, CPD, ACD, FOSL2, ATP6V0A1, RASL12, JMJD7, CALU, XK, ITGB1BP1, NTRK2, DKFZP434A062,
PRPF18, PPFIBP2, SMYD3, CCL18, IDUA, KCNK5, JUN, COX7A2, TCF12, COPZ1, ETV2, PSMA2, SFRP1, STUM, DAPK1, FSD1, HTR5A, IREB2, MS4A12, TAF1A, ITGB3, IMPDH1, TBC1D1, ZNF629, HIC2,
SKP1, NR4A3, CAPN10, EI24, EPS8, CHAC1, PRR14, IFT122, COPS7B, PGAM1, TG, MLEC, COX7B, PTPN21, TLL2, NR2F6, DNMT1, LOC145678, PMP22, CYP2E1, LIMCH1, PNP, ITPR1, ANK1, BRD3OS,
GJB3, TCF20, KIR3DL1, ODAD2, BCL7C, MPZL1, IGF1R, HOMER2, LAMP2, LAG3, SULT1E1, B9D2, CCND2, ARID4B, LOX, OGT, MYCBP2, PPIA, CDH3, NOX4, NUDT9, NRXN2, CASKIN2, ZNF407, IFNW1,
MARS1, IL17RC, CAPRIN1, DTX2, RELB, TFAP2A, TNK2, PMPCA, KLHL20, HACL2, WASHC4, RAB27A, PNLIPRP2, WASHC3, P2RY2, PPFIBP1, TAPBPL, ST3GAL6, HNRNPA3

Down-regulated or lower (98):
AOAH, GOSR2, B4GALT1, FGFR2, ARHGAP15, OPLAH, DPP6, ARF1, FNBP1, GH1, QTGAL, HADHB, BABAM2, ADGRB3, EFEMP2, CREB3L1, ELK4, ARL6IP4, FBXO9, MRPL19, PRR15L, GZMB, FHL2, CEACAM5, PRKACA,
HLA-DRA, CROCC, ACOT9, NIPSNAP2, FOXO1, BCAN, MELK, CELF2, FLNB, DSP, CHAT, CPEB1, CEP135, CRYAB, KNOP1, SPEN, BCLAF1, BTC, TNFRSF21, NTRK2, RUVBL1, CCHCR1, PRB1, DYNC2LI1, NIPSNAP1,
H4C4, COBLL1, PTPRA, BAHD1, GABRR2, EXTL3, DPY19L2P2, CEP83, AJAP1, TCERG1, PVRIG, URI1, CDC40, NUS1P3, CEP57, CASP3, EPB41L2, SEC61A2, DPYD, ESS2, ZNF451, DOT1L, HSPH1, CHD3, EIF4A1,
SMNDC1, CADM1, ICAM3, EEF1A1, DNPH1, CHMP6, RECK, JADE2, PIK3C3, ARHGAP25, EXOC3, SLC35F6, NRAS, ETV4, ATOX1, ABCA2, DDX19A, HEMK1, DLK2, GALR3, GATA3, PMAIP1, ESRP2

Gene list: CPC006 SKM1 6H-ku 0060648 trihydrochloride-10.0
